5-Fluorouracil_Hs 766T
Homo sapiens, Harmonizome dataset Tahoe Therapeutics Tahoe 100M Perturbation Atlas

5-Fluorouracil perturbation in Hs 766T cell line (Tahoe Therapeutics)

Set type: drug perturbation
Association: gene-drug perturbation associations by differential expression of gene following drug perturbation
Measurement: gene expression by RNA-seq

Increased expression (100):
- MTSS1 (MTSS I-BAR domain containing 1)
- TIMP3 (TIMP metallopeptidase inhibitor 3)
- MEF2A (myocyte enhancer factor 2A)
- NAMPT (nicotinamide phosphoribosyltransferase)
- KIAA1217 (KIAA1217)
- DHRS3 (dehydrogenase/reductase 3)
- AHNAK (AHNAK nucleoprotein)
- GPRC5A (G protein-coupled receptor class C group 5 member A)
- MYOF (myoferlin)
- FLNB (filamin B)
- ITGA6 (integrin subunit alpha 6)
- FNIP1 (folliculin interacting protein 1)
- STC1 (stanniocalcin 1)
- PSD3 (pleckstrin and Sec7 domain containing 3)
- IFIT2 (interferon induced protein with tetratricopeptide repeats 2)
- SULF1 (sulfatase 1)
- EZR (ezrin)
- NRIP1 (nuclear receptor interacting protein 1)
- ATP1B1 (ATPase Na+/K+ transporting subunit beta 1)
- ARFGEF2 (ARF guanine nucleotide exchange factor 2)
- ITCH (itchy E3 ubiquitin protein ligase)
- ITGA2 (integrin subunit alpha 2)
- TRIO (trio Rho guanine nucleotide exchange factor)
- ESYT2 (extended synaptotagmin 2)
- MBNL2 (muscleblind like splicing regulator 2)
- PRELID2 (PRELI domain containing 2)
- PGK1 (phosphoglycerate kinase 1)
- APLP2 (amyloid beta precursor like protein 2)
- RIN2 (Ras and Rab interactor 2)
- EMP1 (epithelial membrane protein 1)
- ENO1 (enolase 1)
- CUL4B (cullin 4B)
- B4GALT5 (beta-1,4-galactosyltransferase 5)
- DLG1 (discs large MAGUK scaffold protein 1)
- COL17A1 (collagen type XVII alpha 1 chain)
- SLC5A3 (solute carrier family 5 member 3)
- YWHAZ (tyrosine 3-monooxygenase/tryptophan 5-monooxygenase activation protein zeta)
- PTPN1 (protein tyrosine phosphatase non-receptor type 1)
- CD44 (CD44 molecule (IN blood group))
- BNIP3L (BCL2 interacting protein 3 like)
- TMSB4X (thymosin beta 4 X-linked)
- OGA (O-GlcNAcase)
- BIRC6 (baculoviral IAP repeat containing 6)
- LMO7 (LIM domain 7)
- NDRG1 (N-myc downstream regulated 1)
- IGF2BP3 (insulin like growth factor 2 mRNA binding protein 3)
- LIFR (LIF receptor subunit alpha)
- ACSL3 (acyl-CoA synthetase long chain family member 3)
- ANLN (anillin, actin binding protein)
- SBF2 (SET binding factor 2)
- SEC31A (SEC31 homolog A, COPII component)
- ANKH (ANKH inorganic pyrophosphate transport regulator)
- BLCAP (BLCAP apoptosis inducing factor)
- NAV2 (neuron navigator 2)
- DCBLD2 (discoidin, CUB and LCCL domain containing 2)
- LGR4 (leucine rich repeat containing G protein-coupled receptor 4)
- NR3C1 (nuclear receptor subfamily 3 group C member 1)
- ARHGAP5 (Rho GTPase activating protein 5)
- ASPH (aspartate beta-hydroxylase)
- AFAP1 (actin filament associated protein 1)
- PPARG (peroxisome proliferator activated receptor gamma)
- SMAD3 (SMAD family member 3)
- ASH1L (ASH1 like histone lysine methyltransferase)
- HLA-E (major histocompatibility complex, class I, E)
- HSD17B2 (hydroxysteroid 17-beta dehydrogenase 2)
- FNDC3B (fibronectin type III domain containing 3B)
- RNF19B (ring finger protein 19B)
- AKAP13 (A-kinase anchoring protein 13)
- DOCK5 (dedicator of cytokinesis 5)
- MACF1 (microtubule actin crosslinking factor 1)
- ADAM10 (ADAM metallopeptidase domain 10)
- HERC3 (HECT and RLD domain containing E3 ubiquitin protein ligase 3)
- PHLDB2 (pleckstrin homology like domain family B member 2)
- EXT1 (exostosin glycosyltransferase 1)
- PHF20 (PHD finger protein 20)
- RAI14 (retinoic acid induced 14)
- GBE1 (1,4-alpha-glucan branching enzyme 1)
- PRRC2C (proline rich coiled-coil 2C)
- ETS1 (ETS proto-oncogene 1, transcription factor)
- SLK (STE20 like kinase)
- RSF1 (remodeling and spacing factor 1)
- ST3GAL6 (ST3 beta-galactoside alpha-2,3-sialyltransferase 6)
- PHF21A (PHD finger protein 21A)
- ANKRD33B (ankyrin repeat domain 33B)
- COPB1 (coat protein complex I subunit beta 1)
- RICTOR (RPTOR independent companion of MTOR complex 2)
- TM4SF1 (transmembrane 4 L six family member 1)
- SDC4 (syndecan 4)
- KIF16B (kinesin family member 16B)
- KLF7 (KLF transcription factor 7)
- WASL (WASP like actin nucleation promoting factor)
- MINDY2 (MINDY lysine 48 deubiquitinase 2)
- PODXL (podocalyxin like)
- SERINC3 (serine incorporator 3)
- COG5 (component of oligomeric golgi complex 5)
- LMAN1 (lectin, mannose binding 1)
- PAN3 (poly(A) specific ribonuclease subunit PAN3)
- CAV1 (caveolin 1)
- KCNK1 (potassium two pore domain channel subfamily K member 1)
- YAP1 (Yes1 associated transcriptional regulator)

Decreased expression (100):
GAPDH, TMSB10, RPS8, RPLP2, RPS6, RPS21, POTEF, RPLP1, PTMA, RPS3, S100A10, MT2A, PDLIM5, PPDPF, LOC112694756, RPL11, RPL23, RPS19, EGR1, RPS13, RPS25, RPL8, RPL12, LAMA5, FTL,
FTH1, YBX1, RPS27, IFI6, RPL36, RPL28, MT1X, HSPG2, RPS23, RPS2, S100A9, RPL37A, PSMA7, RPL35A, IFITM3, INTS6, RACK1, RPS14, P4HB, ANO1, AOPEP, RPS20, MORF4L2, RPS12, SH3BGRL3,
RPL37, PALM2AKAP2, CYB5R3, VCL, RPS11, TOP2A, RPS16, TPT1, RPL26, RPL30, ANXA1, RPS29, RPL17-C18orf32, RPL36A, IARS1, RPS27A, SRRM2, ATP5F1E, ZSWIM6, RPL34, S100A2, ZMIZ1, HSP90B1, HSP90AA1, RPL21,
UQCRB, DHFR, IFI27, RPS5, RPL19, ARPC2, SLC7A1, RPS17, CSTB, RAB2A, RAB7A, PICALM, IFITM1, SERPINE2, GUK1, GNB1, USP15, DYRK1A, RPL32, SQSTM1, DOCK4, LGALS1, CNRIP1, RPL10A, S100A11
